Organism: Homo sapiens
Source: Enrichr library HDSigDB Human 2021
Set type: gene signatures collected for Huntington's disease research
Resource: https://www.hdinhd.org/

Genes (60):
RPS13, HIC1, LTB4R2, CEP295NL, SLC16A8, KDF1, BTNL9, ADRB1, TAS1R2, BLK, JUNB, SPATA2L, STK40, LOXHD1, ASB10, TRAV8-3, CYP26A1, NPB, MIR155HG, PNMT, CDC34, STX11, BATF3, VGF, CEBPE,
PWWP4, DUSP2, PROP1, LRRC26, PLK3, YJEFN3, GJB5, PLIN1, CCDC198, LCN2, LIPH, CCDC188, AMIGO3, QPRT, PHLDA1, NRTN, KCNK7, FSCN2, PTPRCAP, MIDN, TRAV8-1, RAB44, SPAG6, CCR3, IRS2,
ARL13A, SCTR, SERTAD1, NRN1L, GPR19, KLHL40, MAGIX, AGER, CLEC9A, COX7B2

Gene list: Genes Up-Regulated By 0.32 Mg/Kg PDE10A Inhibitor In Striatum Of HdhQ175 Mice GSE89505
Study: GSE89505
